Organism: Homo sapiens
Source: Harmonizome dataset CMAP Signatures of Differentially Expressed Genes for Small Molecules
Set type: small molecule perturbation
Association: gene-small molecule associations by differential expression of gene following small molecule perturbation
Measurement: gene expression by microarray

Increased expression (98):
- ELSPBP1 (epididymal sperm binding protein 1)
- CDC14A (cell division cycle 14A)
- WNT16 (Wnt family member 16)
- CSE1L (chromosome segregation 1 like)
- RCHY1 (ring finger and CHY zinc finger domain containing 1)
- PSPH (phosphoserine phosphatase)
- TAF1C (TATA-box binding protein associated factor, RNA polymerase I subunit C)
- CEP164 (centrosomal protein 164)
- TAFAZZIN (tafazzin, phospholipid-lysophospholipid transacylase)
- TAPBP (TAP binding protein)
- RRP12 (ribosomal RNA processing 12 homolog)
- OGFOD2 (2-oxoglutarate and iron dependent oxygenase domain containing 2)
- PPIL2 (peptidylprolyl isomerase like 2)
- ARHGAP44 (Rho GTPase activating protein 44)
- AVL9 (AVL9 cell migration associated)
- HMOX1 (heme oxygenase 1)
- ABCB9 (ATP binding cassette subfamily B member 9)
- CHKB (choline kinase beta)
- OSMR (oncostatin M receptor)
- NIPAL2 (NIPA like domain containing 2)
- TJP3 (tight junction protein 3)
- TMPRSS2 (transmembrane serine protease 2)
- COQ7 (coenzyme Q7, hydroxylase)
- SMPDL3B (sphingomyelin phosphodiesterase acid like 3B)
- SRI (sorcin)
- LYPD1 (LY6/PLAUR domain containing 1)
- NEAT1 (nuclear paraspeckle assembly transcript 1)
- GMEB1 (glucocorticoid modulatory element binding protein 1)
- CCNO (cyclin O)
- INPP4A (inositol polyphosphate-4-phosphatase type I A)
- ITGA6 (integrin subunit alpha 6)
- ATP7A (ATPase copper transporting alpha)
- MTSS2 (MTSS I-BAR domain containing 2)
- AP4E1 (adaptor related protein complex 4 subunit epsilon 1)
- VEZT (vezatin, adherens junctions transmembrane protein)
- HFE (homeostatic iron regulator)
- EGFR (epidermal growth factor receptor)
- CPD (carboxypeptidase D)
- NKTR (natural killer cell triggering receptor)
- RNF6 (ring finger protein 6)
- ANKFY1 (ankyrin repeat and FYVE domain containing 1)
- TAF13 (TATA-box binding protein associated factor 13)
- SLC35A2 (solute carrier family 35 member A2)
- APLP1 (amyloid beta precursor like protein 1)
- FZR1 (fizzy and cell division cycle 20 related 1)
- AKR1C2 (aldo-keto reductase family 1 member C2)
- ZNF573 (zinc finger protein 573)
- XRCC4 (X-ray repair cross complementing 4)
- SH3BP2 (SH3 domain binding protein 2)
- RPL23AP32 (ribosomal protein L23a pseudogene 32)
- PARD6B (par-6 family cell polarity regulator beta)
- MPPED2 (metallophosphoesterase domain containing 2)
- SLC34A1 (solute carrier family 34 member 1)
- FSHB (follicle stimulating hormone subunit beta)
- ITGA10 (integrin subunit alpha 10)
- ACO2 (aconitase 2)
- LIG4 (DNA ligase 4)
- DOK4 (docking protein 4)
- RRN3P1 (RRN3 pseudogene 1)
- APC (APC regulator of Wnt signaling pathway)
- CNPY4 (canopy FGF signaling regulator 4)
- PCM1 (pericentriolar material 1)
- DHRS2 (dehydrogenase/reductase 2)
- RUNX1 (RUNX family transcription factor 1)
- FZD1 (frizzled class receptor 1)
- FBXO40 (F-box protein 40)
- PLXNC1 (plexin C1)
- RFXAP (regulatory factor X associated protein)
- TXNIP (thioredoxin interacting protein)
- TMEM63A (transmembrane protein 63A)
- NF1 (neurofibromin 1)
- LZTR1 (leucine zipper like post translational regulator 1)
- RBM5 (RNA binding motif protein 5)
- CEMP1 (cementum protein 1)
- COMT (catechol-O-methyltransferase)
- ZNRD2 (zinc ribbon domain containing 2)
- MECOM (MDS1 and EVI1 complex locus)
- DAPK3 (death associated protein kinase 3)
- TXNL4A (thioredoxin like 4A)
- APBB2 (amyloid beta precursor protein binding family B member 2)
- EXTL3 (exostosin like glycosyltransferase 3)
- IFT140 (intraflagellar transport 140)
- COL14A1 (collagen type XIV alpha 1 chain)
- SKIL (SKI like proto-oncogene)
- MXD4 (MAX dimerization protein 4)
- NOP14-AS1 (NOP14 antisense RNA 1)
- HP1BP3 (heterochromatin protein 1 binding protein 3)
- DNAJB4 (DnaJ heat shock protein family (Hsp40) member B4)
- HLCS (holocarboxylase synthetase)
- ALDH3A1 (aldehyde dehydrogenase 3 family member A1)
- TRAPPC13 (trafficking protein particle complex subunit 13)
- SFXN3 (sideroflexin 3)
- CCL22 (C-C motif chemokine ligand 22)
- MAN1A1 (mannosidase alpha class 1A member 1)
- SLC39A9 (solute carrier family 39 member 9)
- PLK4 (polo like kinase 4)
- GABBR2 (gamma-aminobutyric acid type B receptor subunit 2)
- PTPN11 (protein tyrosine phosphatase non-receptor type 11)

Decreased expression (98):
- RNF170 (ring finger protein 170)
- QSOX1 (quiescin sulfhydryl oxidase 1)
- ABCA11P (ATP binding cassette subfamily A member 11, pseudogene)
- GRAMD4 (GRAM domain containing 4)
- ANKRD36 (ankyrin repeat domain 36)
- ZNF254 (zinc finger protein 254)
- DAPP1 (dual adaptor of phosphotyrosine and 3-phosphoinositides 1)
- FOXC1 (forkhead box C1)
- TMEM132A (transmembrane protein 132A)
- SECISBP2L (SECIS binding protein 2 like)
- STIMATE (STIM activating enhancer)
- UBIAD1 (UbiA prenyltransferase domain containing 1)
- SHPK (sedoheptulokinase)
- FAM114A1 (family with sequence similarity 114 member A1)
- LOXL1 (lysyl oxidase like 1)
- MFSD12 (major facilitator superfamily domain containing 12)
- NRGN (neurogranin)
- BCORL1 (BCL6 corepressor like 1)
- ZBTB48 (zinc finger and BTB domain containing 48)
- CCDC88C (coiled-coil and HOOK domain protein 88C)
- H2AC13 (H2A clustered histone 13)
- RNF25 (ring finger protein 25)
- DSPP (dentin sialophosphoprotein)
- ZNHIT2 (zinc finger HIT-type containing 2)
- ALPK1 (alpha kinase 1)
- SLC35C1 (solute carrier family 35 member C1)
- PLD3 (phospholipase D family member 3)
- FBXW7 (F-box and WD repeat domain containing 7)
- RAB33B (RAB33B, member RAS oncogene family)
- STEEP1 (STING1 ER exit protein 1)
- CHAC1 (ChaC glutathione specific gamma-glutamylcyclotransferase 1)
- MINDY3 (MINDY lysine 48 deubiquitinase 3)
- ZNF552 (zinc finger protein 552)
- RAB3IL1 (RAB3A interacting protein like 1)
- FAM53B (family with sequence similarity 53 member B)
- C14orf132 (chromosome 14 open reading frame 132)
- BSDC1 (BSD domain containing 1)
- SH2D4A (SH2 domain containing 4A)
- BBS10 (Bardet-Biedl syndrome 10)
- TRAIP (TRAF interacting protein)
- TBX19 (T-box transcription factor 19)
- IRF7 (interferon regulatory factor 7)
- MAFB (MAF bZIP transcription factor B)
- SNX16 (sorting nexin 16)
- COPS7B (COP9 signalosome subunit 7B)
- DBNDD1 (dysbindin domain containing 1)
- RGL2 (ral guanine nucleotide dissociation stimulator like 2)
- PCDHB3 (protocadherin beta 3)
- PSTPIP2 (proline-serine-threonine phosphatase interacting protein 2)
- CLASRP (CLK4 associating serine/arginine rich protein)
- BCL9 (BCL9 transcription coactivator)
- TSPAN14 (tetraspanin 14)
- CBX4 (chromobox 4)
- TMEM131L (transmembrane 131 like)
- CFD (complement factor D)
- ITPKC (inositol-trisphosphate 3-kinase C)
- PCSK7 (proprotein convertase subtilisin/kexin type 7)
- EVPL (envoplakin)
- STAG3 (STAG3 cohesin complex component)
- COL9A2 (collagen type IX alpha 2 chain)
- MXD3 (MAX dimerization protein 3)
- OGDH (oxoglutarate dehydrogenase)
- MED15 (mediator complex subunit 15)
- MBD5 (methyl-CpG binding domain protein 5)
- MAPKBP1 (mitogen-activated protein kinase binding protein 1)
- CCNT1 (cyclin T1)
- PPT2 (palmitoyl-protein thioesterase 2)
- BTBD2 (BTB domain containing 2)
- PNPLA6 (patatin like domain 6, lysophospholipase)
- CHST11 (carbohydrate sulfotransferase 11)
- YEATS2 (YEATS domain containing 2)
- UBE2L6 (ubiquitin conjugating enzyme E2 L6)
- CCDC92 (coiled-coil domain containing 92)
- GTPBP6 (GTP binding protein 6)
- AHDC1 (AT-hook DNA binding motif containing 1)
- TUBGCP5 (tubulin gamma complex component 5)
- IGF2BP2 (insulin like growth factor 2 mRNA binding protein 2)
- ZNF813 (zinc finger protein 813)
- SAMHD1 (SAM and HD domain containing deoxynucleoside triphosphate triphosphohydrolase 1)
- ARHGEF5 (Rho guanine nucleotide exchange factor 5)
- MAN2B1 (mannosidase alpha class 2B member 1)
- CKB (creatine kinase B)
- ARID3A (AT-rich interaction domain 3A)
- TUBA3C (tubulin alpha 3c)
- SLC75A1 (solute carrier family 75 member 1)
- FBXL6 (F-box and leucine rich repeat protein 6)
- MAP6D1 (MAP6 domain containing 1)
- FAAP24 (FA core complex associated protein 24)
- VWA1 (von Willebrand factor A domain containing 1)
- UBXN6 (UBX domain protein 6)
- MAST3 (microtubule associated serine/threonine kinase 3)
- CEBPA (CCAAT enhancer binding protein alpha)
- NEO1 (neogenin 1)
- NR1H3 (nuclear receptor subfamily 1 group H member 3)
- IPO8 (importin 8)
- LAMB2 (laminin subunit beta 2)
- RHBDF2 (rhomboid 5 homolog 2)
- CHST8 (carbohydrate sulfotransferase 8)

Set: meropenem-7180
